Organism: Homo sapiens
Source: Enrichr library LINCS L1000 Chem Pert
Set type: genes differentially expressed after treatment with a drug or compound
Resource: https://clue.io/

Up-regulated or higher (19):
ANKRD10, C2CD5, CAPN2, CCL20, CD99, CFB, CPM, CST3, FKBP1B, HOMER2, LCN2, RASGRP1, SERPINA1, TCTN1, TSPAN7, TSPAN8, TUSC3, UBA6, WIF1

Down-regulated or lower (31):
- IER2 (immediate early response 2)
- FN1 (fibronectin 1)
- ATF3 (activating transcription factor 3)
- IER3 (immediate early response 3)
- NTRK2 (neurotrophic receptor tyrosine kinase 2)
- RND3 (Rho family GTPase 3)
- WEE1 (WEE1 G2 checkpoint kinase)
- GADD45B (growth arrest and DNA damage inducible beta)
- JUNB (JunB proto-oncogene, AP-1 transcription factor subunit)
- CD9 (CD9 molecule)
- JAG1 (jagged canonical Notch ligand 1)
- SOX9 (SRY-box transcription factor 9)
- HMOX1 (heme oxygenase 1)
- GADD45A (growth arrest and DNA damage inducible alpha)
- ADM (adrenomedullin)
- ID1 (inhibitor of DNA binding 1)
- CDC25A (cell division cycle 25A)
- TUBA4A (tubulin alpha 4a)
- DDIT4 (DNA damage inducible transcript 4)
- DNAJB1 (DnaJ heat shock protein family (Hsp40) member B1)
- RGCC (regulator of cell cycle)
- F2RL1 (F2R like trypsin receptor 1)
- DNTTIP2 (deoxynucleotidyltransferase terminal interacting protein 2)
- ZFP36L1 (ZFP36 like 1 zinc finger CCCH-type)
- CD24 (CD24 molecule)
- ID3 (inhibitor of DNA binding 3)
- CCN1 (cellular communication network factor 1)
- CLU (clusterin)
- PHLDA1 (pleckstrin homology like domain family A member 1)
- NFKBIA (NFKB inhibitor alpha)
- INHBB (inhibin subunit beta B)

Set: LJP006 BT20 3H-A443654-3.33
